Organism: Homo sapiens
Source: Enrichr library LINCS L1000 Chem Pert Consensus Sigs
Set type: genes differentially expressed after treatment with a drug or compound
Resource: https://maayanlab.cloud/sigcom-lincs/#/Download

Up-regulated or higher (245):
A2M, ACP5, ACSL3, ADAM8, ALCAM, ALDH1A2, ALOX5, APOBEC3G, ARG1, ARHGDIB, ARHGEF12, ARL4A, ARL6IP1, ARMCX2, ATP5MC2, ATP5MC3, ATP5MG, ATP8B1, AURKA, AURKB, BCAS1, BCL2A1, BGN, BST2, C4BPA,
CASP7, CAV2, CBFB, CCL13, CCL20, CCL22, CCL4, CCNB1, CCND2, CCNF, CD40, CD52, CD59, CD69, CDC45, CDK17, CH25H, CHCHD7, CHI3L1, CHI3L2, CHIC2, CHMP4A, CKS2, CMC2, COL3A1,
CP, CRYBG1, CSRP2, CXCL1, CXCL13, CXCL14, CXCL2, CXCL5, CXCL6, CXCL8, CYTL1, DIMT1, DLX2, DRG1, DTL, DYNLL1, E2F2, EDN3, EED, EFEMP2, EFHD2, EFNB2, EGR2, EGR3, EHF,
EIF1AX, ENG, EPHA4, ERG, ERGIC2, F2RL1, FAM111A, FAM162A, FOXG1, FTH1, GGCT, GGH, GINS1, GINS2, GNA15, GNAI1, GOLGA8A, GOLT1B, GRAMD1C, GSTO1, GSTP1, HAT1, HEY1, HOMER1, HOPX,
HPGD, HPRT1, HSPA1A, HSPA8, HTATIP2, IER5, IFNG, IFT25, IGF2BP3, IGFBP4, ING2, IQGAP2, ITGAV, ITM2A, JMJD6, KCNJ15, KCNJ16, KDM3A, KLHL2, KPNA2, KRCC1, LRIG1, LSM5, LSM6, LTF,
LY75, LYRM1, MAD2L1, MAF, MARCKSL1, MCM5, MET, MIF, MMP12, MMP7, MMP9, MOB4, MPZL2, MT1E, MT1F, MT1G, MT1H, MT1HL1, MT1M, NAT1, NEBL, NEFH, NFKBIE, NKX2-2, NMI,
NOTCH1, NPY, NR2F1, NUCKS1, NUP37, PARM1, PCNA, PCP4, PDCD10, PDGFA, PDLIM4, PHLDA2, PIP, PLAAT4, PLCB3, PLIN2, PLOD2, PPP1R16B, PPP2R3C, PRDX2, PRKCH, PRSS21, PSMD14, PTGS2, PTPN2,
PTPRCAP, PTX3, RAB13, RAB27A, RAC2, RAD23B, RCN1, RFC4, RHOC, RNF128, RNF138, RPS5, RRM1, SCG5, SELENOW, SERPINA1, SERPINI1, SF3A2, SFPQ, SH3BGRL, SKAP2, SLBP, SLC43A3, SLC4A4, SMAD1,
SNRPG, SORD, SPAG16, SPP1, SRGN, STEAP1, STXBP2, SUV39H1, SUZ12, TAC1, TACSTD2, TAOK1, TARP, TBC1D4, TCEAL9, TCIM, TESC, TFPI, TIPIN, TMEM106B, TMEM176A, TNFAIP3, TNFAIP6, TRAPPC2L, TSPAN5,
TSPAN8, TUBB2A, TUBB4B, TXNDC9, UBE2E1, UBE2E3, UBE2S, UCHL1, UFD1, UQCRH, VAMP5, VAPA, VRK1, WFDC2, WWTR1, YME1L1, ZBTB16, ZNF22, ZNF267, ZNF721

Down-regulated or lower (239):
CCND1 ADCY7 PFKM IFITM3 FUT1 SLC1A3 ASS1 SFRP4 CD48 REG1A RPS4Y1 FHL1 DAPK1 MGLL THBS1 PSG5 ACLY LAMP5 S100A14 GABBR1 CD1D S100A9 AHNAK SLC16A1 ZW10
ZFPM2 CCR2 RNH1 PNMA2 PSAT1 DTX4 DPYSL2 RTN2 BEX1 EXT1 S100A10 NUPR1 IL1RN RIPOR2 S100A8 CCN5 PIM1 CD44 CAPN2 ITGA4 PRKCA SASH1 GSTM3 EEF1A2 TRIM29
SUPV3L1 CENPE RNASET2 TOB1 KRT6A KAT6A MEIS1 IRF9 NMNAT2 SORT1 VCAN ABCF1 SRPX ELANE DUSP5 SERPINB2 CD55 PLXNB2 CHRNA3 ASPN MMP11 PLAC8 SQLE CD9 EFNB3
DGKA CFD EMX2 FBLN1 NHERF1 KANK1 NDRG4 CEMIP CNPY3 IFITM1 C1QTNF3 PRKAR2B S100A12 CADM1 ERBB4 ST6GAL1 FBN2 EPB41L3 CES2 CST3 AP1S2 GRB14 ECI1 HELZ CA11
PPP1R15A HOMER3 NFE2L1 CHGB EMP1 MAN2A1 DCN HACD2 CILP ANK2 CARMIL1 CTH USP3 NREP ADARB1 SAMHD1 LPIN1 APLP1 RABAC1 OPN3 DNAJC6 CRIP2 DEPTOR KDM7A RNPEP
ADAMTS1 STMN2 PLIN1 HSPB8 DDX41 CEACAM6 ANGPTL2 PTGIS GATA6 MFAP5 PLCB1 PMM2 LMAN2 PFKL DNAJC12 CSTA DAAM2 LOX DAXX NID1 SFRP1 BLVRB DAAM1 PXDN AMOTL2
IRF8 KRT23 PPP1R3C UNC13B SDC1 RCAN2 RAB8A KDM5D AMIGO2 NUP210 WWC1 ADCY9 KAZN TNFRSF21 ECM2 INPP4A SERPINF1 TSPAN7 INAVA PPP2R5A LYST GSE1 COL11A1 MN1 GFPT2
CD4 SRC HIGD2A CITED2 CHAC1 TLR4 EIF1AY DHX16 POLG2 THBS2 AHNAK2 AKAP1 TRIB3 THBS3 MYRF LONP1 SPON1 LMOD1 SVEP1 SALL2 S100A7 ADIPOQ ADH1B SLC35E2B ASXL2
AXL TRIB2 PPL PITX1 RETREG1 AKAP12 KRT81 PMP22 STK38 CAPN1 CIDEC PAFAH1B1 EPHA2 DHCR24 EZR COG7 SCD LRRC15 LPCAT4 TIMP3 ATP10A MRPS2 CDH11 SPOCK1 SH3GL3
CD36 MTMR11 COLEC12 MYOF FABP4 VLDLR FAP LRRC8D CASP10 NAV3 PCSK5 ATP2A2 DCLK1 PCK2

Gene set: Pantoprazole
